# CPC008 VCAP 6H-ncgc00182380-01-10.0

Organism: Homo sapiens
Source: Enrichr library LINCS L1000 Chem Pert
Set type: genes differentially expressed after treatment with a drug or compound
Resource: https://clue.io/

Up-regulated or higher (21):
ALDOB AMT AMZ2 ANKRD12 APBB2 APOE CANT1 CCNF CD81 CEP97 CLN3 DICER1 HEMK1 HSP90B1 HSPH1 MYLK POLD4 PTK2B SYNGR3 TMEM258 ZNF586

Down-regulated or lower (17):
CAD, CNOT7, CTTN, ECPAS, GABBR2, INO80B, KIAA0319L, KIR3DL1, KRT16, NR2E3, NTRK2, OR10J1, PPP1CA, PVR, SMYD3, TAX1BP1, TRIB3
